Organism: Homo sapiens
Source: Enrichr library LINCS L1000 Chem Pert
Set type: genes differentially expressed after treatment with a drug or compound
Resource: https://clue.io/

Up-regulated or higher (65):
- SYNRG (synergin gamma)
- BCKDK (branched chain keto acid dehydrogenase kinase)
- KCND3 (potassium voltage-gated channel subfamily D member 3)
- MELK (maternal embryonic leucine zipper kinase)
- LIMK1 (LIM domain kinase 1)
- NR0B2 (nuclear receptor subfamily 0 group B member 2)
- KRIT1 (KRIT1 ankyrin repeat containing)
- PGGT1B (protein geranylgeranyltransferase type I subunit beta)
- PAIP1 (poly(A) binding protein interacting protein 1)
- IFNA2 (interferon alpha 2)
- LPCAT4 (lysophosphatidylcholine acyltransferase 4)
- DOCK6 (dedicator of cytokinesis 6)
- FCGR2C (Fc gamma receptor IIc (gene/pseudogene))
- DTNA (dystrobrevin alpha)
- ITGA2B (integrin subunit alpha 2b)
- ILK (integrin linked kinase)
- IL6ST (interleukin 6 cytokine family signal transducer)
- HMBS (hydroxymethylbilane synthase)
- NR0B1 (nuclear receptor subfamily 0 group B member 1)
- NABP1 (nucleic acid binding protein 1)
- RENBP (renin binding protein)
- TAF4 (TATA-box binding protein associated factor 4)
- CLTA (clathrin light chain A)
- LHCGR (luteinizing hormone/choriogonadotropin receptor)
- ITCH (itchy E3 ubiquitin protein ligase)
- ATP2A3 (ATPase sarcoplasmic/endoplasmic reticulum Ca2+ transporting 3)
- ITPK1 (inositol-tetrakisphosphate 1-kinase)
- LDB3 (LIM domain binding 3)
- GABRQ (gamma-aminobutyric acid type A receptor subunit theta)
- B4GALT4 (beta-1,4-galactosyltransferase 4)
- MARS1 (methionyl-tRNA synthetase 1)
- KNG1 (kininogen 1)
- CACNB1 (calcium voltage-gated channel auxiliary subunit beta 1)
- DRD1 (dopamine receptor D1)
- DPM2 (dolichyl-phosphate mannosyltransferase subunit 2, regulatory)
- OGT (O-linked N-acetylglucosamine (GlcNAc) transferase)
- BFSP1 (beaded filament structural protein 1)
- CLCNKB (chloride voltage-gated channel Kb)
- LAMB4 (laminin subunit beta 4)
- ACAA2 (acetyl-CoA acyltransferase 2)
- ERBB4 (erb-b2 receptor tyrosine kinase 4)
- HSPH1 (heat shock protein family H (Hsp110) member 1)
- DKFZP434A062 (uncharacterized LOC26102)
- CNDP2 (carnosine dipeptidase 2)
- HAVCR1 (hepatitis A virus cellular receptor 1)
- EEA1 (early endosome antigen 1)
- ANXA11 (annexin A11)
- ERG (ETS transcription factor ERG)
- RASGRF1 (Ras protein specific guanine nucleotide releasing factor 1)
- OPLAH (5-oxoprolinase, ATP-hydrolysing)
- AAGAB (alpha and gamma adaptin binding protein)
- ATP2B3 (ATPase plasma membrane Ca2+ transporting 3)
- APOO (apolipoprotein O)
- LSM14A (LSM14A mRNA processing body assembly factor)
- ZNF16 (zinc finger protein 16)
- ST6GAL1 (ST6 beta-galactoside alpha-2,6-sialyltransferase 1)
- BCL10 (BCL10 immune signaling adaptor)
- FN1 (fibronectin 1)
- CERS4 (ceramide synthase 4)
- KRT5 (keratin 5)
- ATP2B2 (ATPase plasma membrane Ca2+ transporting 2)
- INHBE (inhibin subunit beta E)
- BID (BH3 interacting domain death agonist)
- LSM5 (LSM5 homolog, U6 small nuclear RNA and mRNA degradation associated)
- ABCB9 (ATP binding cassette subfamily B member 9)

Down-regulated or lower (60):
CD1B, ABCC3, NR3C2, NR3C1, CDX4, ABCB6, ESRRA, DUSP1, PPP1R16B, CDH17, FBXO9, RAB27A, PSMA7, GDPD5, TFDP1, NRG1, CRYGC, KCNF1, CAPZB, BRCA2, PLEKHH3, FADS1, CRYGB, HBB, CAMSAP2,
GHRHR, CPNE6, CERS2, ADAM20, ARTN, OXSM, CALM1, APOC4, EPB41L1, HFE, ESYT1, PPP6R1, COG7, CST6, ERG, HNRNPH2, B4GALT7, AQP5, ARHGAP33, ACRV1, DNAI1, APOBEC3G, KDELR2, IREB2, IL27RA,
OSGIN1, CEBPB, DNAH9, ASGR2, ASCC3, BIRC3, FXR1, TRIB1, ETAA1, WASHC4

Gene set: CPC008 A549 6H-ncgc00182607-01-10.0
